Organism: Homo sapiens
Source: ChEA3 benchmark signatures
Content: genes that go down after a single transcription factor is knocked out, knocked down or overexpressed (GEO study)

Genes (330):
MBIP, ARHGAP24, PARVA, NAAA, SLAIN1, SLIT2, TNIP1, SSR1, CALHM5, TBC1D30, MIR19B2, MIR21, GEMIN6, SFXN2, NTS, GPAT3, PTCD2, ZCCHC8, H2AC8, VTRNA1-1, ETAA1, DIABLO, RBM41, RNFT2, LARS1,
FER, TRIM45, KDM5D, UBE2D1, MIR92A2, KIF20B, DAPK1, EGR1, NUAK1, TFDP2, BIRC3, AASS, OBSL1, DUSP19, PEX2, SNORA13, DSC1, FGF10, OSGEPL1, NDUFB5, MIR106A, DDX11L9, MACROH2A2, COX18, CD177,
DNMBP, TM4SF1, MICU3, TBCK, PRSS12, BMAL1, CTTNBP2NL, STRADB, MAPKAPK5-AS1, CLDN1, BTD, DNA2, EIPR1, GYG1, TYRP1, GUF1, THOC7, SNORA20, CREB3L2, BZW2, CLIP4, AMACR, SNORD45A, NUDT7, BBS4,
TLNRD1, TNFAIP3, UFC1, IFT46, EDN1, WASHC3, AKIP1, CYLD, ABL1, TP63, CTH, ACTR1B, COX7C, TMEM237, SNORD14C, NUDT12, DPPA3, VLDLR, EIF4E3, ZSCAN16, SNORD51, PRIM1, PDGFRL, FBN2, TRAF1,
BLVRA, SNORD42B, DLGAP1-AS1, SMIM11, TES, TMEM184C, WDR5B, ALG10, ADAT1, H2BC13, PPIC, TMTC2, SLC35A5, RWDD2B, ACAA2, CLDN12, CPM, RELB, PARP14, IMMP1L, SEC22B, HBP1, EDNRA, THBS1, OGFRL1,
HMG20A, TTC23, PLEKHH1, ITGB3BP, BPGM, MED11, SLX4IP, ADAMTS18, CEMIP2, INTU, HK2, TBC1D7, TRMT1L, SNRNP27, ZNF860, EGFR, HDAC9, XRCC4, CHRDL1, OR5M10, COL3A1, NFKBIA, ATP11B, HSPA13, MCTP1,
NECAB1, GOLPH3L, PCDHB2, SOX2, NFKB1, SFMBT1, GASK1B, SFR1, WDR48, EPHA7, ERBB4, PARP12, DTX3L, FBXO4, PGAP2, PCDH18, PRMT6, VIPAS39, ATG4A, ADAMTS1, LUM, PRIM2, SNORA2B, GNPDA2, MRPS11,
TLCD4, TTK, ISOC1, ACOT13, TMEM254, JAG1, RERE, ZNF32, CHAC1, ITGBL1, SECISBP2, ASNSD1, NDUFB4, CEP44, MIR492, OSBPL10, COL5A2, DST, MSMO1, GJA1, FAS, PAQR7, PLEKHF2, HSD17B7P2, GXYLT2,
SNORD60, KIFAP3, INTS12, SNORD14E, COQ3, RMDN2, PKD2, FARSB, PCDHA12, RAB27A, ZFP36L1, ZNF711, SNORD80, H2BC9, FGFR2, APOLD1, OSMR, MED20, RBFOX2, MCCC1, DPH5, SESN2, TTC12, SDSL, CD83,
MIR15A, ZBTB20, MIR29A, NLGN4X, CTNND1, PRKD1, H2AC7, IRF1, PCOTH, NALCN, INPP5B, HILPDA, EREG, GTF2E1, CNDP2, MRPS31, SNORD45C, FBXL19-AS1, DCLRE1A, HMGCL, MRFAP1L1, MSRB2, MAMDC2, STMN1, H4C2,
PSMD10, IFIH1, SNORD52, MYO10, TMEM131L, TMC1, LYRM9, SLC34A2, LPAR6, DUSP6, HACL1, H3C12, NFKB2, ATG10, SEMA3A, CXCL10, DET1, CENPI, SLC39A10, PEX3, BCL9, TSPAN5, H4C9, H2AC13, CYB5R1,
TMEM60, SNORD54, WDR12, PAX9, DCAF16, NLGN1, OSR2, RASSF2, ID4, CDH2, ZC4H2, ZNF608, RGS20, NSUN6, PRIMPOL, TM2D2, H2BC8, SPCS3, PAFAH2, MMP10, CMSS1, PLPP5, SNORA70B, CCDC126, MIR31HG,
DMAC1, RABEPK, COMMD3, H4C12, BCKDHB, NCEH1, CDKN2C, TMEM9, SIAE, OR52H1, AP4S1, FRMD5, YAE1, SNORD59B, KCTD11, NCK2, PNMA2, CCDC25, PHLPP1, INTS9, C1QTNF9B, GSDME, POC5, CBR4, COX7B,
RBMS3, LINC00467, HDAC8, EPB41L2, IPO8

Experiment: SOX2 DEFICIENCY HUMAN GSE42937 CREEDSID GENE 349 DOWN
